Gene list: Imiquimod (maleate)_SW 1271
Species: Homo sapiens
Database: Harmonizome dataset Tahoe Therapeutics Tahoe 100M Perturbation Atlas
Description: Imiquimod (maleate) perturbation in SW 1271 cell line (Tahoe Therapeutics)
Set type: drug perturbation
Association: gene-drug perturbation associations by differential expression of gene following drug perturbation
Measurement: gene expression by RNA-seq

Increased expression (100):
HSP90B1 TOP2A TAF1D ZNF292 CENPF TPX2 YAP1 HSP90AA1 SMC4 TXNRD1 DSCAM NPM1 HSPA5 CKAP2 GOLGA4 CALU NUP58 KIAA1958 ECT2 ANLN KIF5B HNRNPU RPL4 MKI67 KIAA1328
MIS18BP1 CLTC DIAPH3 APOLD1 SLC2A3 HNRNPA2B1 GFPT1 HSP90AB1 HJURP LCORL NIPBL TBC1D5 YBX3 AURKA HSPA8 CANX RRBP1 ABL1 MBNL2 SPAG9 COPB1 FAM13A FXR1 TOP2B CEP250
PHIP RPL37A SNX14 STRBP CKAP5 RNF145 ERRFI1 YWHAZ NGLY1 PDE4D CEP95 ARHGEF12 MATR3 HELZ PPP1R12A SNX13 SRPK2 DEK RAD21 MARCHF6 AP2B1 GIGYF2 TFG NUCKS1 FGFR2
WDR43 WAC DNER DHDDS PSME4 TENT2 ARIH1 PRR11 FANCI NAMPT XPO1 EEF2 CALM2 ZNF670 CLINT1 BIRC2 AHCTF1 IARS1 SCLT1 PBX3 UBQLN1 HNRNPA1 RABGAP1 ARFGEF2 CHD1

Decreased expression (100):
- ZC3HAV1 (zinc finger CCCH-type containing, antiviral 1)
- TMSB10 (thymosin beta 10)
- ANGPTL4 (angiopoietin like 4)
- TPT1 (tumor protein, translationally-controlled 1)
- SERPINE2 (serpin family E member 2)
- PHLDB2 (pleckstrin homology like domain family B member 2)
- DST (dystonin)
- FNDC3B (fibronectin type III domain containing 3B)
- UACA (uveal autoantigen with coiled-coil domains and ankyrin repeats)
- MAP4K4 (mitogen-activated protein kinase kinase kinase kinase 4)
- CD44 (CD44 molecule (IN blood group))
- MTHFD1L (methylenetetrahydrofolate dehydrogenase (NADP+ dependent) 1 like)
- PLOD2 (procollagen-lysine,2-oxoglutarate 5-dioxygenase 2)
- HMGA2 (high mobility group AT-hook 2)
- PRKCA (protein kinase C alpha)
- POTEF (POTE ankyrin domain family member F)
- FTH1 (ferritin heavy chain 1)
- PALM2AKAP2 (PALM2 and AKAP2 fusion)
- PRR16 (proline rich 16)
- NALCN (sodium leak channel, non-selective)
- CD55 (CD55 molecule (Cromer blood group))
- PRSS23 (serine protease 23)
- N4BP2L2 (NEDD4 binding protein 2 like 2)
- HLA-B (major histocompatibility complex, class I, B)
- SMURF2 (SMAD specific E3 ubiquitin protein ligase 2)
- RAI14 (retinoic acid induced 14)
- DDX60 (DExD/H-box helicase 60)
- AKAP12 (A-kinase anchoring protein 12)
- SLCO4A1 (solute carrier organic anion transporter family member 4A1)
- SPOCK1 (SPARC (osteonectin), cwcv and kazal like domains proteoglycan 1)
- EXT1 (exostosin glycosyltransferase 1)
- TIMP1 (TIMP metallopeptidase inhibitor 1)
- PODXL (podocalyxin like)
- ZBTB20 (zinc finger and BTB domain containing 20)
- IGF2BP2 (insulin like growth factor 2 mRNA binding protein 2)
- ZFHX3 (zinc finger homeobox 3)
- EGR1 (early growth response 1)
- BMPR2 (bone morphogenetic protein receptor type 2)
- IGFBP3 (insulin like growth factor binding protein 3)
- ACTG1 (actin gamma 1)
- TANC2 (tetratricopeptide repeat, ankyrin repeat and coiled-coil containing 2)
- NDRG1 (N-myc downstream regulated 1)
- FLNB (filamin B)
- SH3KBP1 (SH3 domain containing kinase binding protein 1)
- CALM1 (calmodulin 1)
- SVIL (supervillin)
- ZSWIM6 (zinc finger SWIM-type containing 6)
- BPTF (bromodomain PHD finger transcription factor)
- DPYD (dihydropyrimidine dehydrogenase)
- HLA-A (major histocompatibility complex, class I, A)
- S100A6 (S100 calcium binding protein A6)
- KCNMA1 (potassium calcium-activated channel subfamily M alpha 1)
- PMEPA1 (prostate transmembrane protein, androgen induced 1)
- SLC25A37 (solute carrier family 25 member 37)
- SLC38A2 (solute carrier family 38 member 2)
- WARS1 (tryptophanyl-tRNA synthetase 1)
- AEBP2 (AE binding protein 2)
- B2M (beta-2-microglobulin)
- PCED1B (PC-esterase domain containing 1B)
- NT5E (5'-nucleotidase ecto)
- SDC4 (syndecan 4)
- ACER3 (alkaline ceramidase 3)
- AGAP1 (ArfGAP with GTPase domain, ankyrin repeat and PH domain 1)
- RORA (RAR related orphan receptor A)
- RPS6KC1 (ribosomal protein S6 kinase C1)
- UBE2E2 (ubiquitin conjugating enzyme E2 E2)
- NPAS2 (neuronal PAS domain protein 2)
- PLEK2 (pleckstrin 2)
- RSAD2 (radical S-adenosyl methionine domain containing 2)
- ENO2 (enolase 2)
- DLGAP4 (DLG associated protein 4)
- FNDC3A (fibronectin type III domain containing 3A)
- ZFP36L1 (ZFP36 like 1 zinc finger CCCH-type)
- DCBLD2 (discoidin, CUB and LCCL domain containing 2)
- RABGEF1 (RAB guanine nucleotide exchange factor 1)
- PAG1 (phosphoprotein membrane anchor with glycosphingolipid microdomains 1)
- OSMR (oncostatin M receptor)
- SERPINE1 (serpin family E member 1)
- PARD3 (par-3 family cell polarity regulator)
- GPC5 (glypican 5)
- FMNL2 (formin like 2)
- OASL (2'-5'-oligoadenylate synthetase like)
- ABL2 (ABL proto-oncogene 2, non-receptor tyrosine kinase)
- IGF2 (insulin like growth factor 2)
- IGFBP4 (insulin like growth factor binding protein 4)
- VCL (vinculin)
- CUX1 (cut like homeobox 1)
- SASH1 (SAM and SH3 domain containing 1)
- MACF1 (microtubule actin crosslinking factor 1)
- JARID2 (jumonji and AT-rich interaction domain containing 2)
- EGFR (epidermal growth factor receptor)
- ERC2 (ELKS/RAB6-interacting/CAST family member 2)
- PTPRG (protein tyrosine phosphatase receptor type G)
- ARHGAP18 (Rho GTPase activating protein 18)
- CCDC50 (coiled-coil domain containing 50)
- PRH1 (proline rich protein HaeIII subfamily 1)
- LAMB1 (laminin subunit beta 1)
- ARHGEF28 (Rho guanine nucleotide exchange factor 28)
- IFI44 (interferon induced protein 44)
- NR3C1 (nuclear receptor subfamily 3 group C member 1)
